Gene set: POFUT1
Species: Homo sapiens
Database: Harmonizome dataset CM4AI KOLF21J CRISPRi Gene Perturbation Atlas
Description: protein O-fucosyltransferase 1. This gene encodes a member of the glycosyltransferase O-Fuc family. This enzyme adds O-fucose through an O-glycosidic linkage to conserved serine or threonine residues in the epidermal growth factor-like repeats of a number of cell surface and secreted proteins. O-fucose glycans are involved in ligand-induced receptor signaling. Alternative splicing of this gene results in two transcript variants encoding different isoforms. [provided by RefSeq, Jul 2008] (NCBI Entrez Gene Database, 23509)
Set type: gene perturbation
Association: gene-gene perturbation associations by differential expression of gene A following perturbation of gene B
Measurement: gene expression by RNA-seq

Increased expression (191):
AGAP2, DLK1, CAPN9, SIM1, ECM1, PDYN, SAMD15, ASB5, ANGPTL3, DSTN, DRD2, MAB21L1, FAM9B, PCDHGB1, MYOM3, TNS1-AS1, ZNF575, UBA7, CATSPERZ, DNAAF6, VSX2, SIX3, DNAJC5B, VWA5B2, USP29,
PRB4, CD5, CD6, SLFN14, RLBP1, TBX20, HRH4, XAF1, CIITA, SLC30A4, LOC124901872, PLCH2, ARHGAP36, MAGED4, PAX3, DSG3, FFAR4, CDKN2B, CASP4, PCDHB6, NXPH3, CAMP, PPBP, KNG1, OR51L1,
MEOX1, NR1I3, SMLR1, SPATA31C2, TCERG1L, YIPF7, PRAG1, RAB6D, PLAAT4, MINAR2, MSANTD5, CIROP, H3C15, GSTT4, SMIM43, RHEX, PNMA6E, RSPH4A, PROX2, SMPX, SCRT2, OR11A1, IL4, TFEC, MIA,
CFAP45, GNPDA2, CDKN2A, CLDN22, C7, PTH, NPIPB8, MYL10, BDKRB1, TMEM40, LOC124905976, BTG4, RGS18, CST1, THTPA, HHATL, SLC6A14, FAM177B, APOC2, C2CD4B, AKR1B10, HP, MLC1, NR2E1, AMER3,
CROCC2, TPSG1, PLA2G4D, PLA2G4E, HS3ST6, MS4A1, RGCC, PRH2, SLC38A8, CD27, CSF1R, INSL5, KCNA1, MGP, SORBS2, SI, CPA1, RAB40AL, KLK12, CATIP, ZC3H11D, PTPN20, KCNV1, IL9R, FGR,
LRRC74A, GCM1, RP1, ANGPTL5, MYO1A, PODNL1, SPACA5, POPDC2, CD226, CD3D, RXFP2, DIO3, PASD1, B3GNT8, RHAG, CCDC166, WNT8A, RIMBP3C, KLHL29, DCDC2B, ZNF799, NSMF, CCNH, NOVA2, SMG7,
CAPN7, FNIP1, IFIT2, PFKFB3, EPHX4, LOC390937, ODC1, FEZF1, RABGAP1L, SEC62, UBN1, ATXN2, DST, CRACD, ANXA2, TCL1A, KPNB1, SCAMP5, KIF25, EXOC7, RIOK3, PCDHA2, CREB3L2, SART1, RPL31,
ST7, SOBP, ACSBG1, GLIS1, ZNF526, NCF2, NSDHL, PTPRD, GPAA1, SURF4, RABGAP1, PSMC1, CIP2A, TXNDC5, CD44, TGFA

Decreased expression (91):
EFNB3, UNC93A, ADAM12, TTLL2, ANAPC2, SHC4, P2RY8, STRADA, ZNF540, UBAP1L, MEIOB, CDK5R1, ABCA12, CALN1, ADHFE1, FBXO45, CLDN23, PXDNL, PSD4, PCP4L1, LTB, ASCL5, NLRP10, CCDC17, PNLDC1,
C2orf78, SPINK14, TMPRSS11F, FGD2, GFAP, TSPAN32, OR56A3, SLCO2B1, NRIP3, TEKT2, KLK2, HCRT, DQX1, SMPD3, CPZ, ZNF638, REXO2, VWA5B1, HTR2C, ENTPD4, WIPF1, CCDC68, KIF12, NEIL1, ILF3,
SYNPO, ZFP57, BMP6, NPSR1, MRPL22, TPRKB, PEG10, TYW2, SELENON, NFASC, H3-3A, RAB14, TM9SF3, HIGD1B, RFNG, CAV2, CSTF2, CEMIP, PHYH, HMCN1, GLTP, OSBPL7, PM20D1, CHN2, SLC35F4,
IPMK, YY2, C1orf174, NSL1, ZNF625, PARP11, RHEB, NME5, NPIPB9, CD74, POFUT1, CD2BP2, SOX4, OSBP2, TMEM87B, TFEB
